Gene set: Sp8 Sp9 Coordinately Bulb GSE87417 1
Species: Mus musculus
Database: Enrichr library RNAseq Automatic GEO Signatures Mouse
Study: GSE87417
Set type: genes differentially expressed between conditions of a GEO RNA-seq study

Up-regulated or higher (250):
Bicc1 Slc7a11 B2m Mlc1 Slc17a6 Wwtr1 Cfh Cdc42ep4 Mmp14 Prox1 Cav2 Ntrk2 Tpcn1 Selenop Cmtm6 Cd9 Serpinh1 Slc12a7 Akap12 Eomes Kank2 Sft2d2 Ptgfrn Vsnl1 L1cam
Arvcf Col4a5 Cyp2j6 Anxa5 Ddr2 Ednrb Tmem132b Sdc4 Slc16a1 Atp1a2 Thbs2 Sorbs3 Sash1 Uaca Septin9 Fmnl2 Nid1 Gjb2 Slc41a1 Gja1 Heyl Mest Dock6 Pld2 Erbb3
Gab1 Fgf1 Gpc6 Plekhb1 Sntb1 Plpp3 Scd2 Acadl Synm Afap1l2 Igfbp2 Cemip Cgnl1 Cav1 Slc6a20a Cd82 Fads6 Dab2ip Osbpl1a Apcdd1 Clca3a1 Col3a1 Ccn2 Vstm4 Bmp6
Id3 Kif11 Col18a1 Dmd Zbtb20 Fibin Pou3f2 H2-D1 Nnat Rap1gap Pbxip1 Arhgef26 Dtx4 LHFP Patj Cntn2 Fads1 Vwa5a Sphk1 Ptgds Epb41l2 Dab2 Kcnj10 Hsdl2 Lamp1
Gpam Zfhx4 Lhfpl2 Pygb Shisa6 Nr2f2 Smtnl2 Epas1 Gbp7 Sned1 Myh6 Slc1a4 Efemp1 Megf10 Ptn Mki67 Fads2 Scara3 Frzb Abcb5 Caskin2 Islr Igf1 Cp mt-Nd2
Gpsm2 Olfm1 Plce1 Hspg2 Anxa6 Nrarp Id4 Pou3f3 Ctnna1 Apoe Adgra2 Tmem47 Chl1 Gsta4 Arhgef10 Vtn Abca1 Pdpn Myof Fbln2 Slc7a2 Top2a Sox6 Maf Ezr
Itgb1 Slc17a7 Lamc1 Pitpnc1 Shisa2 Itga7 Grm1 Lamb2 Nid2 Fmo1 Yap1 Antxr1 Notch1 Ccnd2 Klf3 Igfbp4 Plxdc2 Anpep Foxo1 Itpr3 Rplp0 Itm2a Grin3a Lama4 Vim
Slc13a4 Sh3pxd2a Sfxn5 Prxl2a Appl2 Aqp4 Slc30a10 Fstl1 Entpd1 Prdx6 Syne2 Fabp7 Srebf1 Edil3 Plxnb1 Hey2 Zfp36l1 Lpar1 Phldb2 Alx4 Axl Mmd2 Tmem132d Tjp2 Smo
Sparcl1 Clu Xylt1 Slc35f1 Akap13 Tln1 Met Slc22a8 Igfbp5 Ptpn13 Gsn Slc38a3 Col1a2 Lrp4 Rlbp1 Fgfr1 Plod1 Mxra8 Tubb4b Trim56 Fam107b Trp53i11 Bmpr1a Fkbp9 Glul
Cyp4v3 Cd55 Eeig1 Kctd12 Slc13a3 Spata13 Hepacam Tjp1 Mrc2 Vat1l Sox10 Ctdsp1 Pdlim5 Sdc3 Itgb4 Ccnd1 Bgn Rrm2 Aifm3 Tns3 Elovl5 Scd1 Rcn1 Oat Tfcp2l1

Down-regulated or lower (250):
Meis2 Rasgrf2 Lgr6 Pbx3 Kat6b Tet3 Ube2e3 Grin2b Ptk2b Slco5a1 Egr1 Kcna4 Ubl3 Nrep Dgkb Clip4 Ddx17 Kank3 Shisa8 Rgs12 Pcp4l1 Nsg2 Mdga1 Cntnap3 Mtfp1
Ccn4 Meis1 Agap2 Stxbp6 Celf2 Ccsap Sp9 Gpsm1 Calb2 Rpl35a Etl4 Atcay Cdh22 Rasa1 Rbfox3 Isoc1 Frmd7 Sertad4 Gad2 Kcnq2 Dlg3 Smarcd1 Vipr2 Lgr5 Pcdhgc5
Gad1 Nol4 Rbfox1 Tshz1 Abl2 Crhr1 Sp8 Mapk1 C77370 Plppr5 Septin11 Lrp8 Tcf4 Arc Csrnp3 Ankrd33b Kif2a Cacna1e Ppp1r16b Rasa2 Synpo Ipcef1 Nos1ap Plekha1 Nat8l
Btbd3 Dscam Nr4a1 A830018L16Rik Il1rapl1 Tctn1 Runx1t1 Gabrd Snn Rpp25 Pnma8b Ssbp2 Fam131b Pla2g3 Ryr2 Grin1 Mef2c Hdac4 Camk1d Stx1b Dync1i1 Rasa3 Grm5 Ppm1e Shroom2
Eno2 Camk2b Gprin1 Ppp3cc Sipa1l1 Ksr1 Sv2c Cacna1g Ogt Cpne6 Sez6 Necab3 Dcx Scn3a Necab1 Frmd3 Sybu Bin1 Grip1 Ptpro Tia1 Calm2 Kcnh3 Map2 Mrtfb
Mpp2 6430571L13Rik Lrba Pcp4 Ano3 Cygb Zmat4 Gprc5b Cdkn1a Pbx1 Grin2a Pten Arhgef9 Cacna1h Shisa7 Myo16 Vstm2a Camkk1 Egr3 Dlgap4 Lrp12 Limd2 Synpr Gria2 Bcl11a
Rragd Zfp831 Plekha2 Gng4 Zic1 Arhgap20 Elmo2 Dock10 Eeig2 Gm13889 Trank1 Dlx5 Stac2 Dnah11 Auts2 Pnma8a Slitrk4 Nos1 Adra1a Ppp1r12b Psd3 Ndrg4 Gabra5 Epb41l3 Dpf1
Dlx1 Ankrd6 Hap1 Wipf3 Sec14l1 Kcnj3 Cckbr Nrxn3 Prokr2 Igsf3 Camk4 Ankrd63 Ptpn14 Adamts19 Atp2b1 Sh3bgrl2 Amigo1 Rasl11b Drp2 Ptprm Cacnb3 Grik2 Ube2ql1 Sp7 Adarb2
Grb2 Map2k1 Brinp2 Cx3cl1 Neto1 Pcbp3 Kcnj4 Gipr Gabrb3 Rin1 Ablim3 Dnajb5 Kcnq5 C1qtnf4 Tmod1 Syt6 Eml5 Dlc1 Kcnb2 Tnik Cracdl Zeb2 Ampd2 Icam5 Zfp608
Zfp57 Psme4 Cacng5 Grm4 Rev3l Nrxn2 Fnbp1l Ppp1cc Crmp1 Asic1 Tanc2 Gnai1 Adcyap1r1 Cntnap4 Cacna1d Tm6sf1 Cers6 Slc32a1 Zcchc14 Kcnf1 Dnmt3a Cacna1c Map3k1 Kcnip1 Penk
